Organism: Homo sapiens
Source: BioGRID ORCS
Library: Brunello (human) (CRISPRn, knockout, Cas9)
Format: Pool, positive selection
Genes scored: 19114
Analysis: MaGeCK
Hit criterion: Score.2 (p-Value) < 0.05
Study: Nechiporuk T (2019), PMID 31048320

Hits (951):
BAX, TP53, CLEC4E, BIK, PAPLN, FAM149A, PRDX3, GPATCH2, SPEF1, NR1I2, SMUG1, BPY2, TEX9, KRT33A, GPRASP2, LINC01620, LURAP1L, HOXC10, NGF, LCK, PRKAB2, PIP4K2B, P3H4, URGCP, GOLGA8J,
ARMC12, CPLX2, IDH1, LDHAL6B, KMT2C, CD4, CCDC198, REL, ENO2, GABRG2, CRYBB1, TIMM9, AXIN2, DEFA6, HOXB13, NIPAL4, RHD, ARMC8, ARHGEF19, PMAIP1, ATP6V1G2, NOTCH1, MAP7D2, XKRYP7, KLHL8,
GUCY1B1, RBBP7, CIAO3, DCAF5, VPS72, SLC7A14, ZNF614, CPE, KCNE1, FNDC10, KRT2, TGIF2LX, PRSS21, MAGOHB, VIT, TIFA, ZNF805, ADAMTS2, ZNF749, KLF14, GPR22, HPSE2, DNAH9, GREM2, GNG10,
TP53BP2, ELAVL1, PTPRB, ATP6AP1L, PITX1-AS1, MAML2, NGEF, LINC02868, TPD52L1, PXDN, DUSP9, SLC7A4, PLEKHD1, TLE4, CIDEC, OR10G7, LAMC1, CA6, PURA, CETP, RRM2, CEP170, ABCA10, ZNF699, SLC66A1LP,
CLDN4, HIF3A, C2CD3, KIAA0232, KIF25, AK3, EID2B, MROH5, RFC4, PGAP4, SLC16A13, KCTD14, BEND4, GFPT2, SPP1, RIPPLY2, LILRA1, AHR, ITGA9, PRKAR2B, HCRTR2, HEXD, SEMA4B, FAM216B, ZFP92,
PCED1A, DUOXA1, ENO4, CKLF, TMEM150B, FBXO24, ABTB2, SNUPN, P2RY14, GUF1, RNF214, PHF11, CSRNP1, MYO18B, TTC9, UGT2B4, IRX2-DT, OR56B1, SETMAR, GIMAP7, RC3H2, BNIP3L, FTCD, PRICKLE2, NEK11,
OR11H6, MAPK3, ADCY9, POP4, BCAP31, WDR20, TATDN3, MMP27, FHL1, FBXO27, FADS2, SLC10A2, TNFRSF10A, LINC02872, OR4A15, TBX4, ZNF852, TM6SF1, ALX3, GTF2A1, POLN, SNX20, COLEC11, BICD1, AR,
ARL1, STAT1, SPATA31A7, REG3A, ATG4A, OR52E8, PCDH1, NMRK1, ABL1, ZNF667, H2BC7, RASGRP3, SRI, IL17RE, MAGEB16, ROR1, PTPRCAP, CENPS, RNF166, CRTC1, COL16A1, OR10AD1, PAFAH2, CEACAM20, MRC2,
GAS2L2, CCDC110, ZDHHC23, KRT13, KRTAP22-1, IGSF21, ACKR4, EXOSC6, PLPP3, SLC38A11, TMEM225, BOLA3, FCHSD2, ACVRL1, LCE3C, FBXO48, ZNF583, NUDT2, SYP, UHMK1, MRS2, PSAP, SOCS3, ARHGAP25, TRAF4,
ANKRD20A3P, RHAG, MINDY3, LRP2, P2RY6, ILDR2, WDR54, RNPEPL1, INHBC, GCDH, CTSV, CEP170B, RBFOX3, FAM47E-STBD1, DUSP1, TIGD6, PABIR3, PCDHGA3, CD177, ITGB8, LBX2, ATRN, AURKA, CCNH, PLA2G2E,
PARP10, GABRG1, PALM, PECAM1, TBC1D19, GRIK2, TMEM265, ACTL8, NDUFS6, UPK1A, UQCRC2, PSENEN, PSAPL1, KRTAP20-3, TRIM64B, ABCF1, CSNK2A3, NEURL1B, PRKACB, NUDT15, ADAMTSL4, LINC02907, TYMSOS, AARS1, GPR108,
VN1R1, GSTP1, WFDC10B, KCNK13, C1orf198, XCL2, SACK1F, KCNA3, CATSPERG, AKAP8L, PIGK, AKAP5, TTC27, ZNF610, VWC2, OGFOD1, WDFY4, CEP135, DSP, HMX2, GET4, CFP, PPP2R5B, HSD17B14, CCSER1,
ACBD7, KCNK1, CALN1, CYP4B1, ANO8, SHISA5, AOPEP, SHB, WDR53, IKZF4, RBMXL1, ITFG2, MEI1, HDHD5, BUB1, OR56A4, NDUFAF2, CDCA7L, UCK1, OR4X1, FBXL13, PCTP, GLMN, ACAP2, ZNF568,
HES5, CPNE2, SHROOM4, CCNJ, STC1, N4BP2L1, HLA-DOA, GOLGA2, KLHL13, BMP5, ANKRD13B, APOL3, CNTRL, PCDHGB3, PXDC1, EVI2B, PHF20L1, SCAMP5, UTY, GPM6B, PPP1R36, FGFR3, LLGL1, ARF1, STKLD1,
SH3D19, NCOA6, DPP9-AS1, SLC22A24, ESCO2, TMEM14EP, NPC1L1, ATG101, TRPC5, CEACAM19, SI, BHLHA15, PDZK1, BICRA, TCEAL3, PIK3R1, DEFB4A, BCL2L15, BBLN, MAP3K1, ZDHHC11, IMP3, KLHL27, HYI, ZNF598,
TMEM170A, SSTR2, COBLL1, TBP, FAHD1, TSPAN14, CCNL2, ESX1, DTX4, MBTD1, RNF121, CCDC78, GMEB1, RNF5, MKRN2, PRSS45P, ADH6, OR9A2, ZNF175, DEF8, PTTG1IP, YPEL3, CCDC61, TIMD4, ZCCHC10,
SCO1, UBC, ATP5MC3, LUZP1, DOP1B, SH3GL2, KCNIP3, DYNLT1, RNASET2, S100A6, ADCK5, ANKRD54, CYTH3, PROX2, CT47A1, B3GALNT2, SLC5A11, FAM193B, PASK, KCTD4, RPS13, AGBL1, GLOD5, SYT17, SLC12A4,
SNAPIN, CD80, ST14, CIMAP1A, PRRT1, PDE3B, RNF24, ZYG11A, KIF13A, UGT1A7, WDCP, PORCN, C18orf63, STXBP5, TMEM63A, SLC26A6, AVPR1A, RGS7BP, PAX9, OR2T4, CDK18, TMEM160, RCE1, EPCAM, MARCHF2,
DDN, C9, CBLN4, NUP133, ARHGAP8, PTGER4, LZTR1, XAGE1A, MID1IP1, GAGE12C, FMR1NB, PSPH, ITGA6, MYCT1, SHMT1, MBD1, CLN3, GDF3, GINS4, PARP12, SAMD10, SH3BGRL2, RASGEF1B, MGAM, NSD1,
SLC11A1, LACTBL1, ERO1B, H1-3, SEPTIN3, FTSJ3, LHX1, PEG3, STAP1, OXCT2, SLFN12L, KIAA1958, ST6GAL1, MFNG, MPV17L, GPR176, SERPINA6, RBM38, LINC02897, GFRA3, PRSS57, RTL8C, HSPB6, PKN3, MYH10,
CLIC5, ZSCAN21, TGFBR3, MSANTD3, ZNF358, COPS7B, EGLN3, UNC5A, H4C12, ETFDH, CCDC149, NOG, E2F4, LGALS2, C16orf86, CAPZA3, ZYG11B, RAMP1, FSCN3, DIAPH2, ZNF860, ZNF365, GHSR, GOLGA4, PIK3C2G,
PLA2G12A, ZP3, TMEM35A, RPS6KA4, KIF14, SNTN, UGT3A1, JOSD2, STXBP2, NFKBIZ, DAB1, ETV2, SPOCK3, DHX58, PEX14, KCNJ5-AS1, SLC38A10, UBALD1, ZNF658, INSM2, ERGIC2, GAREM1, SNRNP25, WFDC9, OTOS,
DKK3, CXCL16, PLEK, NAGPA, VIRMA, LILRA5, TTC13, RPEL1, MEST, FSIP1, TMEM52B, OCLN, ARMCX5-GPRASP2, MEAF6, H4C16, TXNDC15, CTLA4, PDCD2, CDY1, IFI27L1, UNC79, SPOPL, CHRDL2, PDE8B, MYH4,
RPL7, TONSL, TP53INP2, ZNF444, AGTPBP1, ZNF71, NKX2-8, SPANXD, OR56B4, CCDC91, WIPI2, FKBP10, JAKMIP2, OR6C70, HECTD3, FAHD2A, UGDH, PRR18, ZBTB5, BPIFB4, SLC61A1, PSMD9, APOO, BRF1, HSPBP1,
IL31RA, SLC25A19, TMEM63C, ANKRD37, TRIM32, PRKCE, AMN1, NUCKS1, OR9G4, KCTD3, FOXP1, IRF3, NUCB1, KCTD19, NAT16, RNF215, ARL13B, MAGEE1, ARCN1, HK1, PARP2, DNAJC15, DNAAF5, BBS2, SELENOO,
THOC6, POTEJ, ANGPTL3, RIMS2, RPS26, FUT3, OR1L8, KLHL26, GPRC5A, IQSEC3, NECAP1, NANOGNB, MCTS1, DRC4, ACAD8, IMMP1L, TM4SF4, PDE11A, PSEN2, TIGD3, KDM3A, CCDC38, GJD3, PRR14L, SNAI2,
ACTG2, APOM, ARHGAP6, CXCL6, TMEM115, TICRR, OR51E1, H2BC1, NUTM2A, VASN, ZNF514, GDF7, DCXR, C1orf185, RNASE9, TENM4, RANBP6, OR51I2, CLUL1, BPY2B, PTGDS, MDH1B, BBS1, CLMB, IGSF3,
SQSTM1, ABHD2, SAA4, ATE1, SHKBP1, NRF1, TMX4, TMBIM6, OR5AP2, WASHC4, HTR1E, NINJ1, B3GNT7, KCNC4, SH2D4A, CRACDL, TBXA2R, HMX1, PSMA5, INTS7, LRAT, HOXD11, IER5L, LOC100130357, TFAP2D,
UCN2, ERVV-2, SAP25, EDIL3, H2BW1, RAX, PRSS12, MAGEA12, TBCD, SIGLEC10-AS1, CXCR6, EIF5AL1, ITGA5, CAPSL, POTEB3, ANTXR2, MT1M, CHRNA7, TET2, CAPN6, SLBP, TNK2, FAM89B, PCDHB11, DCDC2C,
MBD3L2, OR2T5, GATA3, CHRNA6, CLDN10, DSG1, MATR3, CARD9, TEKT5, BCHE, OR6C6, GBP4, ADAM20, ARHGEF35, WFDC5, INAFM2, YTHDC2, ZNF99, GUCY1A1, SYCE3, KCNV2, KRTAP5-6, GABRA3, MAGEC2, OR52K1,
GGN, TRAPPC3, GAK, ZG16, ILDR1, AGAP11, DACT1, LRRC14B, OR10AG1, PSMC6, RNF122, OSER1, ALDH7A1, TMEM225B, CDK5RAP2, RAB8A, SLC7A6OS, CDY1B, NEK8, FBXO36, CT47A2, KNOP1, HTR1D, SPRR2E, PRDM11,
MRGPRX2, USP3, NMRK2, MGAT5B, SPECC1L, ZFP64, U2AF1, LEF1, GRIA2, TRIM54, TOX3, MRE11, NLRP11, VILL, BSCL2, PDC, STPG3, SMCO3, TENT4A, CTTNBP2NL, MRGPRD, CGAS, AOX1, CIRBP, PRTN3,
HTR3D, ADCY5, FIRRM, CLIP2, KLRC3, GIN1, RFC3, SMS, BCAT2, HAS3, ENPP3, LAX1, FAM13C, IGSF6, SRGAP3, MYO9A, MAPK8IP3, OR10H5, ADGRG3, IGFBP1, MAP3K9, C16orf54, IGFBP5, SP6, RIPK3,
RNASEH2A, ING3, CD38, LELP1, HBG2, SRSF4, PHF3, AP3B2, CGB2, IL5RA, C10orf53, TSPAN32, SPRYD3, ZNF280B, RPL11, SMR3A, RALYL, HCN4, SORBS3, MCEE, DTWD2, ERGIC3, KRT16, CFAP65, MUC22,
SLAIN2, CCDC83, PGLYRP3, IFT70B, MRPS21, GRAMD4, NPR2, SRGAP2B, MAP4K1, GCNA, AADACL4, SECTM1, STXBP3, TSC22D3, FBXO7, MADD, SLC50A1, ERICH6, KRT81, EVC, ARNT, HYAL2, COL5A3, FNDC3B, C19orf18,
OLIG2, HESX1, TRIR, GALNT12, KRT9, CSRP3, FYTTD1, SLC2A4RG, TRIML1, SHH, ZNF25, EFCAB7, TLE1, CLEC18B, TRIL, TRIML2, POF1B, ATOSA, DPH3P1, ARRDC2, LPAR2, PEG10, CLIP3, TBC1D17, DENND6A,
PYCARD, DSTYK, PRDM8, SLC8A3, DDHD1, ZHX2, PTP4A2, CYP19A1, USP14, CEACAM5, EXOSC1, CLPSL1, CLCN3, OASL, EMP3, EDN1, ZNF12, FSTL1, OR4D9, CGNL1, RNF175, LUZP6, ZNF510, LMAN2, ZNF518B,
F11R, FAM20B, KCNJ16, TRA2B, BIRC6, PLAC8, GMFB, POLR1G, TERT, CA11, TAOK2, ZNF544, SP140L, EIF4G3, ZMAT4, CSDC2, PRICKLE1, TPR, RBFOX2, MPZ, FABP9, DOCK7, HLA-DQA2, SERPINB10, RRP12,
RNASE2

Screen: Increased drug resistance in MOLM-13, Venetoclax 1.0 μmol/L
KO of the hit genes confers resistance to venetoclax
Cells: MOLM-13 (Acute Myeloid Leukemia Cell Line)
Setup: Drug Exposure, 14 Days, Venetoclax 1.0 μmol/L
Phenotype: response to chemicals
